# IKBKB expression of a constitutively active allele of the IÎ&ord human GSE17129 sample 2974

Organism: Homo sapiens
Source: Enrichr library Gene Perturbations from GEO
Set type: genes differentially expressed after knockdown, knockout, mutation or overexpression of the named gene
Resource: http://www.ncbi.nlm.nih.gov/geo/

Up-regulated or higher (409):
ABAT, ABCA6, ABCD2, ACKR3, ACSL1, ACTBP9, ADAM8, ADGRG5, ADPRH, ALDH2, ALDOC, ALPK2, AMPD3, ANKRD33B, AP1S3, APOBEC3G, APOL3, ARHGAP17, ARHGAP24, ARHGAP31, ARID5A, ASPHD2, ASS1, ATF5, BACC1,
BASP1, BCL2A1, BCL2L1, BCL3, BHLHE40, BID, BIRC3, BMP2K, BTN2A2, C14orf132, C2orf76, C3, CAPG, CASP1, CBLN3, CCDC102A, CCDC28B, CCL17, CCL22, CCL5, CCR10, CCR7, CD1C, CD37, CD40,
CD58, CD80, CD82, CD83, CDKN1A, CERS4, CHAC1, CHI3L2, CHRNA6, CHST11, CHST2, CIITA, CLIP2, CMPK2, COL1A1, COL9A2, COMMD1, CPNE5, CSK, CSTA, CTPS2, CTSH, CUX2, CXCL10, CXCR5,
CYB561A3, CYB5A, CYLD, CYP1A1, CYTH1, DAPP1, DENND11, DENND3, DENND4A, DNAJC5B, DPYSL2, DUSP2, DUSP22, DUSP5, EBI3, EEF2K, ELK3, ELL2, EMP3, EPS15, FAM43A, FAS, FBLN5, FBRS, FCER1G,
FCER2, FCGBP, FCRL2, FCRL3, FCRL5, FDXR, FHOD1, FLNA, FMNL3, FSCN1, FSD1L, FTH1, FTH1P5, GADD45B, GALNT6, GDAP1, GGT1, GGTLC1, GGTLC3, GNA15, GNPDA1, GPR137B, GPR183, GRHPR, GRN,
GSDME, GSTP1, H2BC12, HCP5, HCST, HERPUD1, HIVEP3, HLA-A, HLA-B, HLA-C, HLA-DMA, HLA-DMB, HLA-DOB, HLA-DPA1, HLA-DPB1, HLA-DPB2, HLA-DQA1, HLA-DQB1, HLA-DRA, HLA-DRB1, HLA-DRB3, HLA-DRB5, HLA-E, HLA-G, HLA-J,
HYOU1, ICAM1, ICAM3, ID2, IER2, IER3, IER5, IFI30, IFI44, IFI44L, IFIH1, IFIT3, IKBKB, IKBKE, IL10, IL1B, IL1R2, IL21R, IL27RA, IL2RA, IL2RG, IL32, INAVA, INHBE, INPP1,
INTS6L, IRF1, IRF4, IRF5, IRF7, IRF9, ITGAM, ITGB2, ITGB2-AS1, IZUMO4, JAK3, JPH4, JUNB, KCNN2, KCNN4, KIF21B, KREMEN2, LACTB, LAMP3, LAT2, LCP1, LGALS1, LHFPL2, LHX2, LINC00158,
LINC00494, LINC00926, LINC01215, LINC01619, LMO2, LOC100131262, LOC100133583, LOC100505650, LOC100506589, LOC100507025, LOC100510495, LOC284561, LOC285628, LOC400958, LOC654342, LOC730101, LPCAT1, LTB, LY75, LY96, LYL1, LYN, LYST, MACF1, MACO1,
MAFF, MAN2B1, MAP3K8, MED13L, MEF2C, MIR155HG, MKNK2, MLKL, MLLT11, MOB3A, MPEG1, MS4A1, MS4A4A, MS4A7, MSRB1, MTMR4, MVP, MX1, MYH9, NCF1, NCF1C, NCF2, NDFIP2, NEIL2, NFATC2,
NFE2L1, NFE2L3, NFKB1, NFKB2, NFKBIA, NFKBID, NFKBIE, NFKBIZ, NIBAN1, NINJ1, NLRP7, NOTCH2NLA, NPL, NRG4, NT5DC1, OPTN, ORAI1, OTULIN, OXTR, P2RX7, P2RY12, PAQR8, PASK, PCED1B, PCK2,
PEA15, PHACTR1, PIK3CD, PIM1, PIM2, PLAGL1, PLEK, PLEKHO1, PLGRKT, PLOD3, POTEKP, PPM1L, PPP1R9B, PRKCD, PSAT1, PTAFR, PTGER4, PTGS1, PTPN6, PTPRCAP, RAB11FIP1, RAC2, RASSF2, RASSF4, RELB,
RFTN1, RHEX, RHOF, RHOG, RNF175, RNF19B, RPS6KA1, RPS6KC1, RRAS2, RSPH1, RUNX3, RXRA, S100A11, SASH3, SCAMP3, SEC61A2, SELL, SEMA4A, SERPINB10, SERPINE2, SESN2, SGK1, SH2B3, SH2D5, SIDT1,
SLAMF1, SLC16A6, SLC1A4, SLC2A5, SLC2A6, SLC41A2, SLC45A3, SLC50A1, SLC7A11, SLC7A7, SMAD7, SMAP1, SNN, SNUPN, SNX10, SNX11, SORL1, SPATA16, SPIC, SPMIP4, SPPL2A, SQOR, SRGN, ST20-AS1, STAG3,
STK17A, STS, STX11, SWAP70, SYNGR2, SYNGR3, SYNPO, SYS1, SYT17, TAGAP, TANK, TAP1, TDRD7, TEX14, TFEB, TIPE1, TLL2, TLR10, TLR4, TMCC3, TMEM116, TMEM120A, TMEM154, TMEM266, TMSB4X,
TNFAIP3, TNFAIP6, TNFRSF14, TNFRSF17, TNFRSF1B, TNFRSF9, TNFSF10, TNFSF13B, TNFSF4, TNFSF9, TNIP1, TOX2, TP53I3, TPCN2, TRAF1, TRIP10, TSPAN33, TSPOAP1, TUBB2B, TYK2, UNC119, UNC13C, USP30-AS1, VASP, VOPP1,
WARS1, WEE1, WNT10A, ZBTB32, ZC3H12A, ZFHX3, ZFP36L1, ZMIZ2, ZNF788P

Down-regulated or lower (191):
ABCA1, ABCG1, ACKR4, ADA, ADAM32, AFF3, AICDA, ARHGEF18, ARL14EP, ARLN, ATOSA, BACH2, BEST3, BMP3, BPGM, BPTF, BRWD1, BTBD3, BTG2, C9ORF38, CACNA1A, CCDC150, CD27, CD38, CD55,
CDK1, CENPQ, CEP128, CFAP299, CPLX1, CRBN, CXCR4, DET1, DLEU2, DLGAP5, DNAJB4, E2F5, E2F8, ELL3, EVI2A, FAM111B, FAM168A, FGR, FLJ41455, FLJ44896, GCNT1, GCSAM, GFI1B, GIPC2, GMCL2,
GMFG, GNG7, GPER1, GPM6A, GPR146, H1-3, H1-5, H2AC13, H2AC14, H2AC16, H2AC17, H2AC4, H2AC7, H2AC8, H2BC14, H2BC8, H3C1, H3C11, H3C2, H4C2, HINT3, HMCES, HPS4, HRK, ID3,
IGHV1-69, IGHV5-78, IGHV7-81, IGLL1, IQCH-AS1, IRS1, ISG20, JUND, KCNA3, KCNN3, KIF11, KIF15, KIF18B, KIF20A, KLHL2, KLHL24, KLRC1, KLRC3, KLRC4, KNTC1, LAMP5, LDLRAD4, LIG4, LINC00698, LINC01013,
LOC100288693, LOC100505498, LOC100505730, LOC100507315, LOC100510224, LOC101928710, LOC150051, LOC283454, LOC441179, MAN1A1, MILR1, MIS18BP1, MME, MX2, MYBPC2, NACC2, NADK2, NAIP, NCAPG, NCF4, NDC80, NEIL3, NMU, NTF3, NUCB2,
OIP5-AS1, OSR2, PBXIP1, PHYHD1, PLK4, PMCH, PNOC, PPP2R5C, RAD51AP1, RAG2, RALGPS2, RAP1GAP2, RASSF6, RGS13, RGS2, RHBDF2, RMI2, RNFT2, S1PR4, SATB1, SCAMP1, SEC62, SETDB2, SGCD, SHISA5,
SHPRH, SLC23A1, SLC39A10, SLC8A1-AS1, SMAD1, SNAI2, SNX30, SOX1-OT, SPC25, SPIN4, SSBP2, ST6GAL1, TAPT1, TAPT1-AS1, TCL6, TEX41, TIGD1, TMEM100, TMEM107, TMEM38A, TMEM71, TOP2B, TPD52, TRAM1, TRBC1,
TSHR, UBE2J1, USP53, VAT1L, VNN2, VPREB1, VPREB3, WASF1, WDR76, ZBED8, ZBTB18, ZMYM1, ZNF367, ZNF439, ZNF652, ZSCAN16

Study: GSE17129
